MOB3A
Homo sapiens, CM4AI KOLF21J CRISPRi Gene Perturbation Atlas, Harmonizome

Up-regulated genes (236):
AANAT, ABCA8, ABHD1, ADAM21, ADGRE3, AKR1C2, ANKRD53, APOB, ART1, AZGP1, BBS4, BEND7, BLNK, BMP5, BRSK2, BTN1A1, BUB1B-PAK6, C10orf105, C1orf185, C3orf22, CCR6, CD19, CD1D, CD5, CDK17,
CDKL4, CFAP97D1, CHRNG, CIMIP2B, CLDN2, CLIP4, CMKLR1, CMTM2, CNGB3, COG3, COLEC10, CRPPA, CWC22, CX3CL1, CXCL14, CXCR6, CYS1, DEFB131B, DRC5, DRD2, EBF3, EIF4B, EMX2, ENTPD2, ENTPD3,
EPHB4, EVI2A, EXOC3L4, EXOC4, FAIM2, FAM216B, FAM219A, FAM221B, FGFBP1, FLACC1, FNDC9, FRG2C, FRZB, GAGE10, GALR2, GCNT3, GDF9, GJD2, GLIS1, GNG8, GNMT, GOLGA6C, GOLGA8K, GPM6B, GTPBP3,
H3-5, HCN1, HDIP1, HERC3, HES2, HGF, HHATL, HLF, HTRA4, IFIT1B, IL37, JAKMIP1, KCNJ9, KCNK7, KCNMA1, KCNT1, KIF4B, KIF9, KLHL15, KLHL33, KLK15, KLLN, LAMTOR3, LBHD1, LCK,
LCN1, LOC107986837, LOXL4, LRRC3C, LSR, LYL1, LYNX1, MAGI1, MB, MCM5, MEIG1, MEPE, MESP1, MMP12, MRLN, MSMP, MTMR11, MTMR12, MTSS2, MYH13, MYL7, NAA80, NBEAL1, NELL1, NOX3,
NPIPA7, NSL1, NTN3, NUPR1, NUTM2D, OR13A1, OR14J1, OR2L2, OR52N2, OR56A3, OSTN, OTP, OTUD7B, OVCH2, OVOL3, OXLD1, P2RY8, PABPC1L2A, PAM, PCDH9, PCDHB12, PCDHGA9, PCDHGB1, PCDHGC5, PCP4,
PDCD1, PDCD1LG2, PDIA6, PI16, PIBF1, PKD2L1, PLET1, PLGLB2, POLR3A, POTEJ, PPP1R3C, PRDM13, PROC, PSCA, PTGER1, PTPRR, RAB36, RABGAP1L, RAD21L1, RAPSN, RASL10A, RFPL3, RGS11, RIMBP2, RNASEH2B,
RPL3L, RPUSD1, RTN4RL1, SAMSN1, SCRT2, SELENOV, SEPTIN2, SERPINA10, SESN1, SFSWAP, SIDT1, SIX3, SLC24A3, SLC2A7, SLC35F6, SLC36A2, SLITRK5, SP6, SP7, SPATA25, SPDYC, SPEF1, SPINK6, SPMIP10, SQOR,
SSRP1, ST8SIA4, TAF7L, TAL2, TBX1, TEKT2, TEX53, TGM2, TIMM17A, TLR8, TMEM121, TMEM139, TMEM69, TMPRSS5, TNFRSF13B, TNN, TNNI3K, TPBGL, TRIM7, TSPAN18, TWIST1, UBE2E3, UNC93A, USP24, UTS2B,
VKORC1, WAS, WDFY4, WDR87, XAF1, XRCC1, ZNF221, ZNF285, ZNF546, ZNF718, ZNHIT2
